Silenced gene: LMBR1L
Species: Homo sapiens
Database: CM4AI KOLF21J CRISPRi Gene Perturbation Atlas, Harmonizome

Up-regulated genes (289):
RYR2, ANKRD40CL, TREML1, ACOX2, CTAGE9, C5orf46, RSAD2, GPT, FXYD2, CRYZL1, PCDHGB2, AKR1B15, CCDC70, SCG2, HINT1, MAP3K3, CLDN9, SLC25A45, CALML6, PDZD9, KCNF1, SH3TC2, PPP1R3C, PCDHGA7, C19orf73,
KAT5, GTF2H3, FNDC7, FCRL5, CLIC2, MAP3K7CL, GLA, TGM2, NME8, TRIM33, SLC45A2, ABCB5, LTBR, CLPSL1, SLC31A2, GPR150, MGARP, STARD6, AIRIM, NDST4, SLC36A2, IL6, YTHDF2, PIGN, NIM1K,
ZNF575, SUMO4, CST7, CCNO, ACTA2, OTX1, CMKLR1, VWA3A, SYT15B, SRSF3, GJC1, PEX11G, PELI1, ARHGAP40, ZCCHC12, FLACC1, ZC2HC1B, PSD2, WDR64, MRFAP1, GPAT4, PROB1, AIFM3, CCDC38, SPATA4,
VEGFD, CCDC73, ZBTB42, RNF14, TESPA1, ASPA, SERPINB6, OLFML1, ABCA4, MYL10, CERS3, SHROOM1, PSG8, CD81, FETUB, COL10A1, GCNT2, MYLK2, CCDC87, WNK4, TMEM45B, SPINK9, KIF11, BEGAIN, IPO8,
HES3, FAM209B, XIRP2, C21orf91, NAT16, SCN3A, SPAAR, SMIM41, GJB3, C9orf152, ZNF503, ZNF843, SLC45A1, UBE2M, CABP7, RBM20, RUNX3, P2RY8, ZNG1E, B2M, SMTNL2, AHI1, EIF4G1, CTF1, MSC,
SMAD1, LGALS14, APP, PON1, SOX18, CDH15, IL5, SERPINE1, IL25, LRRIQ3, ZNF583, NPIPA7, NOS2, OR13A1, REN, GOLGA6L9, CXCL1, IL16, ROBO4, HID1, TIPE2, PCDHGA1, TMEM229A, SLCO4A1, RGS8,
SMIM47, TFEC, GNG7, FAM186B, BPIFC, POF1B, DUSP8, CHIT1, CDK14, EPX, PSORS1C1, MPPED1, HES4, UCHL3, CERKL, SSC4D, SRSF2, CHD5, OXGR1, ARIH1, NIPSNAP1, ACP4, C7orf33, DKK2, BCL7B,
ELL3, CNOT7, PLB1, MAGEA4, PTGES3, NGB, C1orf87, PTK6, SUB1, SLC2A5, ADAD2, GUCY2F, CD19, CXorf58, SHISA3, CAPN11, DCAF4L1, ALKBH3, RNASE6, TTC22, NT5C1A, CDH17, KLB, HRH4, SPATA2L,
CNOT12, PTGER4, BTN1A1, SGK2, SLC16A6, MEOX2, CHADL, MLF2, PJA1, ITGA2B, PACRG, S100A1, CHORDC1, H3-7, LRRN4, RPL29, GPHRA, EOLA1, TIGD4, GPR68, CCDC81, KALRN, C17orf107, CCDC190, TMEM156,
SHB, ATP2A1, CPA3, GALNT15, C18orf54, TIGD6, PECAM1, CALR3, P3R3URF, GRM2, PGM5, CIMIP2B, CYP26A1, RAB20, NDUFS5, SH2D7, GPR55, HGF, GPR83, CT55, OVGP1, UNCX, PRG4, GREP1, HSP90AA1,
NOTCH2NLB, DNALI1, NUP42, SEPTIN14, RTN4IP1, CCNB1, NPFFR1, RPL32, ALDH1A1, COL23A1, CYSLTR1, SRP9, PTGDS, STX11, OR2A14, OR2A7, C6orf58, CFAP65, PTGFR, MYADML2, KLRF1, CFAP90, FGF21, FER1L6, C15orf62,
SCNN1D, INSM1, PDAP1, GRAPL, SMIM23, ARC, TAP2, CBR3, PCDH12, TMEM225B, ZNF2, ENPP6, ARR3, RTL1
